Organism: Homo sapiens
Source: Harmonizome dataset Tahoe Therapeutics Tahoe 100M Perturbation Atlas
Set type: drug perturbation
Association: gene-drug perturbation associations by differential expression of gene following drug perturbation
Measurement: gene expression by RNA-seq

Increased expression (100):
ANGPTL4, FLNA, ENO1, MSN, GBE1, NAV2, CENPF, SERPINA3, HSP90AB1, MT2A, SPARC, PITPNC1, SPTBN1, CFAP20DC, FLNB, HSP90AA1, LDHA, MKI67, ESYT2, NOTCH2, PTPN12, TENM1, TOP2A, BNIP3L, PKM,
SMC4, KMT2E, NFE2L1, ANLN, PRELID2, UACA, CABIN1, RAD51B, CDK19, NLGN1, FAM13A, PFKFB4, SLC7A5, AKAP9, LINGO2, GPRC5A, MKRN1, WWOX, MYH9, SFPQ, KMT2C, MIDEAS, NPC1, UBA6, TPM3,
HIVEP2, MACF1, SETD5, PLOD2, P4HB, FTL, RPS12, TANC2, HELZ, ANKRD12, MBNL1, HMMR, CKAP5, EEIG2, XPO1, SLC2A3, KIF11, ATP1A4, RPL3, KTN1, RANGAP1, RALGAPA2, APOLD1, TIMP2, PPFIBP1,
DDIT4, ATXN1, ASPH, NGLY1, ZNRF1, PHF21A, NEK7, ITGA6, PPP1R12A, HYOU1, ITGA3, TBC1D5, ENO2, NCAPG2, HJURP, SRRM2, YWHAG, LEF1, PDIA6, CRIM1, ERO1A, CLEC1B, KIF5C, RNF150, VMP1

Decreased expression (100):
LSAMP, FMN1, IMMP2L, HSPA5, NRG3, GAPDH, SERPINE2, FRMD4A, CXCL8, VIM, SQSTM1, AKAP12, EIF1, PABPC1, ST13, NAMPT, CANX, ACTG1, RPL35A, PGK1, PARP14, CCND1, UBC, RAB7A, PMEL,
VDAC1, NEDD4L, GOLGA4, TXNRD1, DDX17, PPFIA1, CTNNA1, HDAC9, TAX1BP1, DDX5, HNRNPA2B1, FRMD5, COMMD10, SP100, TNNC1, ST3GAL6, RSL1D1, NAP1L1, TPT1, APOD, FNDC3B, ARPC2, RPS6, CNIH3, SOD2,
RPLP1, EPS8, RRBP1, PNRC1, BRIP1, TM4SF1, KAZN, PEX5L, IGF1R, RPS24, CTNNA2, CTTN, MAP1LC3B, RACK1, EXT1, GARS1, TCF20, RIGI, RPL38, PRAME, NF1, RPL8, LOC112694756, IARS1, ZMYND8,
RPS23, RPL34, TDRD3, MKLN1, ANKRD17, HLA-B, MARCKS, SLC39A11, ANKRD28, CD63, PPP2R2A, ARHGAP5, TPTEP2-CSNK1E, PLSCR1, ZBTB20, CA8, RPS21, BCAS3, HSP90B1, IER3, RBMS3, ACSL4, LARP4B, ZNFX1, RPL32

Gene list: Tetracycline (hydrochloride)_SK-MEL-2
Tetracycline (hydrochloride) perturbation in SK-MEL-2 cell line (Tahoe Therapeutics)
